LJP008 HT29 24H-PD-0325901-0.04
Homo sapiens, Enrichr library LINCS L1000 Chem Pert

Set type: genes differentially expressed after treatment with a drug or compound
Resource: https://clue.io/

Up-regulated or higher (78):
- LAMP2 (lysosome associated membrane protein 2)
- CFB (complement factor B)
- LY75 (lymphocyte antigen 75)
- MTSS1 (MTSS I-BAR domain containing 1)
- CXADR (CXADR cell adhesion molecule)
- WNT5A (Wnt family member 5A)
- SNX2 (sorting nexin 2)
- H2BC5 (H2B clustered histone 5)
- ASAH1 (N-acylsphingosine amidohydrolase 1)
- CCNG2 (cyclin G2)
- ERBB2 (erb-b2 receptor tyrosine kinase 2)
- GRN (granulin precursor)
- HLA-F (major histocompatibility complex, class I, F)
- BASP1 (brain abundant membrane attached signal protein 1)
- TSPAN3 (tetraspanin 3)
- FCGBP (Fc gamma binding protein)
- DAPK1 (death associated protein kinase 1)
- CHMP1B (charged multivesicular body protein 1B)
- TUBA1A (tubulin alpha 1a)
- PBLD (phenazine biosynthesis like protein domain containing)
- SPINT2 (serine peptidase inhibitor, Kunitz type 2)
- SLC3A1 (solute carrier family 3 member 1)
- BEX1 (brain expressed X-linked 1)
- FXYD2 (FXYD domain containing ion transport regulator 2)
- PLEKHA5 (pleckstrin homology domain containing A5)
- SOX4 (SRY-box transcription factor 4)
- MAOA (monoamine oxidase A)
- LCN2 (lipocalin 2)
- MVP (major vault protein)
- IFI30 (IFI30 lysosomal thiol reductase)
- FOXO3 (forkhead box O3)
- HSPB1 (heat shock protein family B (small) member 1)
- ERBB3 (erb-b2 receptor tyrosine kinase 3)
- CBLB (Cbl proto-oncogene B)
- PTPRC (protein tyrosine phosphatase receptor type C)
- FUCA1 (alpha-L-fucosidase 1)
- TXNIP (thioredoxin interacting protein)
- CDKN2C (cyclin dependent kinase inhibitor 2C)
- SOD2 (superoxide dismutase 2)
- WFDC2 (WAP four-disulfide core domain 2)
- UCP2 (uncoupling protein 2)
- TSPAN31 (tetraspanin 31)
- KLHL24 (kelch like family member 24)
- HMOX1 (heme oxygenase 1)
- IDH1 (isocitrate dehydrogenase (NADP(+)) 1)
- TNS3 (tensin 3)
- HLA-G (major histocompatibility complex, class I, G)
- RETREG1 (reticulophagy regulator 1)
- SKAP2 (src kinase associated phosphoprotein 2)
- FOXO4 (forkhead box O4)
- SEL1L3 (SEL1L family member 3)
- GNAI1 (G protein subunit alpha i1)
- DECR1 (2,4-dienoyl-CoA reductase 1)
- SLPI (secretory leukocyte peptidase inhibitor)
- YPEL5 (yippee like 5)
- CLINT1 (clathrin interactor 1)
- RAB9A (RAB9A, member RAS oncogene family)
- SQSTM1 (sequestosome 1)
- CP (ceruloplasmin)
- CTSS (cathepsin S)
- ABCG1 (ATP binding cassette subfamily G member 1)
- PDZK1IP1 (PDZK1 interacting protein 1)
- HLA-E (major histocompatibility complex, class I, E)
- BNIP3L (BCL2 interacting protein 3 like)
- HLA-B (major histocompatibility complex, class I, B)
- CXCL14 (C-X-C motif chemokine ligand 14)
- HSD17B11 (hydroxysteroid 17-beta dehydrogenase 11)
- TPP1 (tripeptidyl peptidase 1)
- DDX17 (DEAD-box helicase 17)
- BZW2 (basic leucine zipper and W2 domains 2)
- TMEM176B (transmembrane protein 176B)
- PSPH (phosphoserine phosphatase)
- CCL8 (C-C motif chemokine ligand 8)
- SLC44A4 (solute carrier family 44 member 4)
- ITGB2 (integrin subunit beta 2)
- QPRT (quinolinate phosphoribosyltransferase)
- PROM1 (prominin 1)
- SLC34A2 (solute carrier family 34 member 2)

Down-regulated or lower (68):
ANXA1, ASNS, ASPN, BOP1, C1QBP, CD320, CDC20, CDC45, CDK1, CEMIP, CKS1B, CTPS1, DDX10, DKC1, DPH2, DUSP2, EMP1, FABP5, FASN, FKBP11, GATA3, GINS2, GRWD1, HBEGF, HSP90AA1,
HSPA8, HSPD1, IARS1, IGFBP4, IGHM, INPP1, ISLR, ITGB5, KCTD12, MCM10, MCM4, MCM6, MTA1, MYC, NELL2, NME1, NOP16, NOP56, ODC1, PAICS, PAX5, PDLIM1, PLK1, PODXL, PYCR1,
RAN, RANBP1, RRM2, S100P, SCGB2A2, SLC35F2, SLC7A5, SPARC, SRM, SULF1, TCL1A, TFRC, TIMP3, TM4SF1, TPM4, UBE2C, UBE2S, XIST
